Set: LJP008 HEPG2 24H-belinostat-1.11
Species: Homo sapiens
Database: Enrichr library LINCS L1000 Chem Pert
Set type: genes differentially expressed after treatment with a drug or compound
Resource: https://clue.io/

Up-regulated or higher (102):
WARS1, ID2, BIK, NR4A2, CPD, BHLHE41, GNAI2, ISG15, CPM, ATP10D, NEU1, ATP6V1D, ORMDL2, RND3, BNIP3L, SRGN, PSPH, CD9, LYPD1, RCAN1, ATP1B1, BRD4, HMG20B, IRF9, LRP10,
HMOX1, GRN, CAP1, PLA2G15, SST, SCPEP1, TMCO1, WDR7, FZD2, GNAI1, BMP2, CAV2, BAMBI, CITED2, SKIC2, STOM, SERINC5, CDKN1C, MME, ITGA6, COTL1, LCN2, CCL4, TPP1, CD24,
FAM117A, XIST, LBH, DOCK9, TNFSF10, ALDOC, JUP, ALAS2, DUSP6, KRT17, RPS6KA1, CCND2, IFI6, MXI1, FOXO4, ABCG1, HLA-DQA1, SEPHS2, WLS, OLFM4, DAB2, ID4, TUBB2B, TACSTD2, RIOK3,
DKK3, CHAC1, RAP1B, QPCT, FUCA1, NEDD9, LMO2, AKAP8L, DDOST, DACH1, ESYT1, CXCL2, NMT2, UCP2, LGMN, YPEL5, SLC39A6, MMP7, HLA-E, TCIM, GNS, HLA-DQB1, SERPINB5, MPPED2, SPON1,
CBX6, MGST3

Down-regulated or lower (93):
SNX7, CASP7, HSPA14, KDM5D, HMGCS1, AGT, SHB, AK4, AKT1, TLCD3A, EIF1AY, ALCAM, FGG, SERPINF1, SLC25A15, CLPX, FOSL1, PLK1, CA12, JPT2, CYTIP, SEPHS1, SPRR3, HMGB3, MCM7,
PCLAF, EBP, RPS4Y1, YKT6, GINS2, CTSH, ECPAS, EFEMP1, PPIF, FTH1, PGAP3, PRC1, SLC39A4, PHYH, ANP32B, CCNB2, MAPK13, TGFBI, RPIA, FGB, ABCC6, LGALS3BP, NETO2, POLE2, NOL3,
DDX3Y, HDDC2, NME4, LMNB1, ACAT1, LOX, CDC25A, CDK1, DUT, SLC5A6, HILPDA, TP53, PLOD2, ERBB2, HSPD1, ZWINT, ADK, TYRP1, MOXD1, AHNAK2, HMGA2, PGM1, ANPEP, SACS, PXMP2,
CCNA2, ITGB5, CHD1L, SYNCRIP, FGA, SLC27A2, PMP22, NR1H2, BIRC5, AQP3, AEBP1, GLUD1, HMGB2, VCAN, ZMYND11, MAOA, ALDH2, TYMS
